Gene list: CPC015 HT29 6H-sappanone a trimethyl ether-10.0
Species: Homo sapiens
Database: Enrichr library LINCS L1000 Chem Pert
Set type: genes differentially expressed after treatment with a drug or compound
Resource: https://clue.io/

Up-regulated or higher (38):
- CD81 (CD81 molecule)
- EP300 (EP300 lysine acetyltransferase)
- AURKA (aurora kinase A)
- PTK2B (protein tyrosine kinase 2 beta)
- FAT1 (FAT atypical cadherin 1)
- GNG5 (G protein subunit gamma 5)
- PSMB10 (proteasome 20S subunit beta 10)
- IL6ST (interleukin 6 cytokine family signal transducer)
- CCR3 (C-C motif chemokine receptor 3)
- BNC2 (basonuclin zinc finger protein 2)
- CLCA2 (chloride channel accessory 2)
- SYNGR3 (synaptogyrin 3)
- CYTH1 (cytohesin 1)
- ATG4B (autophagy related 4B cysteine peptidase)
- DKFZP434A062 (uncharacterized LOC26102)
- IL12A (interleukin 12A)
- DICER1 (dicer 1, ribonuclease III)
- CLN3 (CLN3 lysosomal/endosomal transmembrane protein, battenin)
- NREP (neuronal regeneration related protein)
- BSPRY (B-box and SPRY domain containing)
- POLD4 (DNA polymerase delta 4, accessory subunit)
- ALG8 (ALG8 alpha-1,3-glucosyltransferase)
- ERGIC3 (ERGIC and golgi 3)
- ZNF586 (zinc finger protein 586)
- PHGDH (phosphoglycerate dehydrogenase)
- ANKRD12 (ankyrin repeat domain 12)
- MELK (maternal embryonic leucine zipper kinase)
- HACD3 (3-hydroxyacyl-CoA dehydratase 3)
- GPC1 (glypican 1)
- KCNJ12 (potassium inwardly rectifying channel subfamily J member 12)
- IGHM (immunoglobulin heavy constant mu)
- MBNL2 (muscleblind like splicing regulator 2)
- DOP1A (DOP1 leucine zipper like protein A)
- SMC1A (structural maintenance of chromosomes 1A)
- HSP90B1 (heat shock protein 90 beta family member 1)
- EXOC6B (exocyst complex component 6B)
- HSPH1 (heat shock protein family H (Hsp110) member 1)
- ALDOB (aldolase, fructose-bisphosphate B)

Down-regulated or lower (53):
- ABCC8 (ATP binding cassette subfamily C member 8)
- ADCK2 (aarF domain containing kinase 2)
- ALDOA (aldolase, fructose-bisphosphate A)
- ALOX5AP (arachidonate 5-lipoxygenase activating protein)
- AMDHD2 (amidohydrolase domain containing 2)
- ANKRD2 (ankyrin repeat domain 2)
- APEH (acylaminoacyl-peptide hydrolase)
- ARHGAP25 (Rho GTPase activating protein 25)
- ASAP2 (ArfGAP with SH3 domain, ankyrin repeat and PH domain 2)
- ATP8B2 (ATPase phospholipid transporting 8B2)
- ATXN1 (ataxin 1)
- ATXN7L1 (ataxin 7 like 1)
- AURKA (aurora kinase A)
- BBIP1 (BBSome interacting protein 1)
- BCR (BCR activator of RhoGEF and GTPase)
- CASQ2 (calsequestrin 2)
- CCDC181 (coiled-coil domain containing 181)
- CLDN7 (claudin 7)
- CLEC1B (C-type lectin domain family 1 member B)
- DHRS12 (dehydrogenase/reductase 12)
- DLGAP2 (DLG associated protein 2)
- DNAJC15 (DnaJ heat shock protein family (Hsp40) member C15)
- EPHX2 (epoxide hydrolase 2)
- ERBB2 (erb-b2 receptor tyrosine kinase 2)
- FAM149B1 (family with sequence similarity 149 member B1)
- FASTKD1 (FASTK mitochondrial RNA regulator 1)
- FERMT2 (FERM domain containing kindlin 2)
- GINS3 (GINS complex subunit 3)
- IFT74 (intraflagellar transport 74)
- KRT31 (keratin 31)
- MTCL1 (microtubule crosslinking factor 1)
- MVB12B (multivesicular body subunit 12B)
- NOS3 (nitric oxide synthase 3)
- NPAS1 (neuronal PAS domain protein 1)
- OTOF (otoferlin)
- PLCB3 (phospholipase C beta 3)
- PPP2R5D (protein phosphatase 2 regulatory subunit B'delta)
- PSMD10 (proteasome 26S subunit, non-ATPase 10)
- RPP38 (ribonuclease P/MRP subunit p38)
- SLC11A2 (solute carrier family 11 member 2)
- SPAG7 (sperm associated antigen 7)
- SYP (synaptophysin)
- TALDO1 (transaldolase 1)
- TANC2 (tetratricopeptide repeat, ankyrin repeat and coiled-coil containing 2)
- TCF20 (transcription factor 20)
- TM4SF1 (transmembrane 4 L six family member 1)
- WNT7A (Wnt family member 7A)
- WSB2 (WD repeat and SOCS box containing 2)
- ZRSR2 (zinc finger CCCH-type, RNA binding motif and serine/arginine rich 2)
- ZSCAN12 (zinc finger and SCAN domain containing 12)
- ZSCAN16 (zinc finger and SCAN domain containing 16)
- ZYX (zyxin)
- ZZEF1 (zinc finger ZZ-type and EF-hand domain containing 1)
